Set: Famotidine-1200 mg/kg in CMC-Rat-Heart-1d
Species: Rattus norvegicus
Database: Enrichr library DrugMatrix
Set type: genes differentially expressed in rat or human cells and tissues after a compound
Resource: https://ntp.niehs.nih.gov/drugmatrix/

Up-regulated or higher (334):
Acaa2, Acadl, Acads, Acat1, Acsl1, Adamtsl4, Adora3, Adprhl1, Adra1b, Ak3, Akr1b1, Anpep, Anxa5, Araf, Arl6ip5, Atp5f1d, Atp5mc1, Atp5mc2, Atp5mf, Atp5pb, Atp5po, Atp6v1f, Banf1, Bhlhe41, Bola1,
Bola3, Bpnt1, Brox, Bsg, C1qbp, Camk1, Capn15, Cavin1, Cavin3, Ccl5, Ccnd2, Ccr5, Cd36, Cd63, Cd74, Cdh13, Cep19, Chkb, Chst10, Clybl, Commd6, Coq10a, Coq3, Cox14, Cox18,
Cox6a2, Cox8b, Cpt2, Cryab, Csrp3, Cstb, Ctsd, Cuta, Cyp4b1, Dapk1, Dcxr, Ddx6, Decr1, Dhrs7c, Dohh, Dram2, Dusp2, Echs1, Eci3, Ehd4, Eif2s1, Eif2s2, Eif4a1, Eif4e2, Etfb,
Faap24, Fabp4, Fam111a, Fam76a, Fam89b, Fbxo6, Fh, Fitm1, Fkbp1a, Fmc1, Foxa3, Fth1, Gabarap, Gamt, Gatad2b, Gclc, Gldc, Glod5, Gmpr, Got2, Gpihbp1, Gpx3, Grpel1, H1f0, Hadh,
Hadhb, Hand1, Hao2, Hcfc1r1, Herpud1, Higd2a, Hmga2, Hopx, Hrc, Hrg, Hsd17b10, Hspb6, Hspb8, Ibsp, Id1, Id3, Inha, Inhbe, Irf9, Isca1, Isg20l1, Isoc2b, Ivd, Jup, Kcna2,
Kcnt1, Khk, Klf9, Kmt2b, Krt13, Lamp1, Lamtor1, Ldhal1, Lgals1, Lman1, Lmcd1, Lmod2, Luc7l2, Lynx1, Maf1, Mag, Man2c1, Map2k5, Marchf6, Mcee, Me1, Me3, Med1, Mgat3, Micos10,
Mif, Mlycd, Mpc1, Mpst, Mrfap1, Mrpl11, Mrpl18, Mrpl27, Mrpl32, Mrpl42, Mrpl43, Mrps12, Mrps14, Mrps15, Mrps18b, Mrps23, Mrps24, Mrps27, Mrps28, Mrps35, Mrps9, Msrb1, Myadml2, Mybpc3, Mylk3,
Naxe, Ndrg4, Ndufaf8, Ndufb10, Ndufb8, Ndufs7, Ndufv2, Nedd4, Nfyc, Ngdn, Nipsnap1, Npc2, Npm1, Nptxr, Nrep, Obscn, P2rx2, Pabir1, Pacsin3, Parl, Pcca, Pcmtd2, Pcsk7, Pde2a, Pdia3,
Pdk1, Pdlim1, Pdp1, Pdrg1, Pecr, Phlda1, Phldb1, Phpt1, Plaat3, Plec, Plpp3, Plpp7, Pmpca, Pole4, Polr2g, Popdc2, Ppa1, Ppif, Ppm1f, Ppp1cc, Ppp2cb, Ppp2r1b, Ppp4r3a, Prdx2, Prkar1a,
Prph, Psma1, Psma4, Psma5, Psma6, Psmb3, Psmb7, Psmc1, Psmc2, Psmc4, Psmd11, Psmd12, Psmd3, Psme1, Ptges2, Pts, Rab11b, Raly, Ramp2, Rangrf, Rarres2, Rexo2, RGD1561181, Rgs5, Rhoc,
Rnaset2, Rnh1, Rpl12, Rpl29, Rpl6, Rps10, Rps15, Rps17, Rps20, Rps6, RT1-Da, S100a1, S100b, Samm50, Sar1b, Sars1, Schip1, Scn4a, Sdhb, Selenbp1, Selenow, Serf2, Sert1, Sh3bgrl3, Sirt5,
Slc25a20, Slc25a3, Slc2a4, Slc48a1, Slc4a1ap, Slpi, Smad5, Smim7, Sms, Smtn, Sox18, Spink8, Srsf11, Srsf5, St3gal5, Swi5, Tacr1, Tceal9, Tcf4, Tfam, Tff3, Tfg, Tie1, Timm17a, Timm8a1,
Timp4, Tmem126a, Tmem141, Tmem14c, Tmem223, Tmem256, Tnf, Tnfsf12, Tnni3, Tnni3k, Tnnt2, Tpm1, Tpm4, Tpp1, Tpsb2, Trak1, Trappc6a, Tsc22d1, Tspan12, Tst, Ttc1, Grp, Unc119, Uqcc1, Uqcc2,
Use1, Usp14, Usp2, Vamp5, Vegfb, Vps25, Vps29, Vps51, Wbp2

Down-regulated or lower (266):
Ankrd13c, Depp1, Ppp1r3c, Copa, Dot1l, Cox5a, Rrad, Adprs, Mat2b, Mims1, Ccdc141, Ldha, Msl2, Txnip, Mfn2, Arl8b, Smpd1, Ybx1, Asic3, Sorbs1, Hspa5, Ltbp4, Ndufb5, Gask1b, Mxd4,
Slc38a2, Eif4g2, Scn7a, Map2k1, Arf4, Sparc, Smim3, Sod2, Churc1, Rack1, Hspa8, Rtl8a, Anp32e, Agl, Ndufs2, Agrn, Pgam1, Kgd4, Ndufa5, Nisch, Anapc5, Ctsh, Miga2, Fhl1, Fhl2,
Abhd8, Mrps30, Mrpl15, Pecam1, Aoc3, Ccni, Slc12a7, Tsen34, Dcn, Paqr6, Cpt1b, Ptgr2, Zfp36l1, Ndufa10l1, Rps8, Tgm2, Katnbl1, Hmgn3, Cxxc5, Setd3, Calm3, Sgcb, Ccn2, Nexn, Pde4dip,
Atp5mc3, Idh3g, Abi1, Stmn1, Sdcbp, Serpini2, Thada, Cavin2, Tmpo, Itgb1, Rxrg, Rnpep, Pcbp1, Htra3, Shmt2, Pxmp4, Tppp3, LOC690109, Auh, Sypl1, Enpep, Serbp1, Map4k3, Adam15, Cep85,
Ubqln1, Itga7, Cycs, Glul, Dsp, Zfp142, Snx3, Atp5f1a, Igfbp5, Ptpn11, Ndufb11, Sh3bgr, Rnf10, Hk1, Tbca, Igfbp3, Bckdhb, Nudt4, Ap2m1, Cltc, Tspan3, Fblim1, Cdkn1a, Rcan2, Cox7a2l,
Bmal1, Atad1, Ppp1cb, Cs, Lsm14a, Osbpl9, Tmcc2, G3bp2, Gda, Rhot1, Tagln2, Macrod1, Mgp, Stard7, Amhr2, Sptbn1, Acta1, Tfrc, Ankrd10, Hprt1, Rbpms, Dnaaf9, Ccng1, Dynll1, Tns1,
Bzw2, Rpl23, Zeb1, Otud4, Ppp2ca, Atp1b1, Prp2, Pccb, Nrbp2, Ppfibp1, Slain2, Nek7, Atp5f1c, Plcg1, Xpo7, Wsb2, Crym, Eef1g, Dync1li2, Vdac3, Ybx3, Tmed9, Col6a3, Pnpla2, Flna,
Plaa, Pacc1, Mtus1, Gja1, Egln3, Cops9, Ubl3, Rab11fip5, Mdh2, Gpc1, Rps3a, Hmgn1, Smap2, Hnrnpk, Myadm, Uqcrh, Rnase4, Retsat, Cox7b, Dusp3, Tmem65, Pgk1, Gnb1, Slc25a4, Vegfa,
Dnpep, Uqcrc2, Tmed7, Efr3a, Uba2, Ehd1, Arid2, Suclg1, Alas2, Acadvl, Cisd1, Coa5, Kcnk3, Ddit4l, Hnrnpm, Spcs3, Dennd5a, Cggbp1, Hipk1, Ccdc47, Vim, Shb, Cav1, Pan3, Dlc1,
Eln, Arl2bp, Wdr13, Stt3b, Ap5m1, Clic4, Tjp1, Sec11c, Mrps5, Tln2, Btbd1, Egln1, Klc1, Tcp1, Rab6a, Eef2, Tarbp2, Zfand6, Slc35f5, Psme4, Kank1, LOC685548, Tubb4b, Rere, Postn,
Tpm2, Ube2j2, G0s2, Pkdcc, Actn2, Ythdf3, Rock2, Sorbs2, Pgap6, Rpl10, Inpp5a, Nnt, Penk, Usp28, Hbs1l, Prps1
